# Tetracycline (hydrochloride)_hTERT-HPNE

Organism: Homo sapiens
Source: Harmonizome dataset Tahoe Therapeutics Tahoe 100M Perturbation Atlas
Set type: drug perturbation
Association: gene-drug perturbation associations by differential expression of gene following drug perturbation
Measurement: gene expression by RNA-seq

Tetracycline (hydrochloride) perturbation in hTERT-HPNE cell line (Tahoe Therapeutics)

Increased expression (100):
STC1 GAPDH VIM PDE4D NDRG1 ITGA2 PLOD2 MYH9 ELL2 FNDC3B TMSB10 SERPINE1 MT2A LDHA LOX UACA FTH1 RPL23 RUNX1 CD44 YWHAZ HSP90AB1 PLAUR SMOX B2M
NR4A3 NT5E SP3 SPTBN1 TFPI PLPP3 NR3C1 RPS3 ATP2B1 REV3L HUWE1 FAM13A ENO1 PCBP3 SOD2 SLC6A6 APOLD1 MDM2 KLF6 ARHGAP21 PDE8A DNER TPI1 BCAS3 ID3
ITGB1 TBX2 COL4A1 SMAD3 TXNIP ARF6 LGALS1 EPAS1 TIMP1 SNAI2 MSN PHLDA1 HIF1A RPS12 SGIP1 ROBO2 PITPNC1 DLG1 EFNA5 CHD4 PKM MAP4K4 WDR26 MAPKAPK2 SIPA1L1
CLIC4 PTPN12 TOP2A PALM2AKAP2 RERE RNASEH2A MXI1 RTN4 CDK17 EEF2 NPM1 PCM1 POMP CCDC88A PCBP2 MKI67 RPL36 KLF12 NR2F2 SPATS2 RPL9 C1D PDGFRB HILPDA CSNK1A1

Decreased expression (100):
HSPA5, COL1A1, PRKG1, COL6A3, CXCL8, HSP90B1, FN1, ACTG1, ADAMTS6, PAPPA, GOLGA4, HLA-B, EMP1, AKAP12, COL6A1, ABI3BP, ADAMTS12, LIMS1, TPM4, TRIO, LMAN1, MMP12, FBN1, COL1A2, AHNAK,
TM4SF1, RAI14, MMP1, POTEF, CDH13, TMEM165, HERC4, FMNL2, KCNMA1, CAVIN1, TPT1, GREM1, ADM, MYO10, ITGA1, NALF1, ABCA1, VCAN, ABL2, GLIS3, IARS1, PDE3A, COL5A1, HIVEP2, ZCCHC7,
COL3A1, TTC3, RBPJ, MAP4K5, RND3, FNIP1, PRRX1, PRRC2C, PDIA3, GARS1, ITPR1, HELZ, RICTOR, MARCKS, CANX, COL6A2, ARHGAP10, KTN1, ANO10, SAMD4A, SAMD3, NOP58, AGAP1, CRIM1, SBF2,
SYNE1, CALU, P4HA1, MAP4, FRMPD4, CLMP, DYRK1A, SPDYA, WSB1, ZEB2, PPFIA1, MEIS1, RLF, FRMD4A, RSF1, ASCC3, RNMT, MED13L, SLC25A36, GFPT1, SEMA5A, TGFBI, RAB2A, SPARC, CXCL3
